Genes Down-Regulated In HDACi-106 Treated PBMCs From Friedreich Ataxia Carriers Vs Controls GSE30933
Mus musculus, Enrichr library HDSigDB Mouse 2021

Study: GSE30933
Set type: gene signatures collected for Huntington's disease research
Resource: https://www.hdinhd.org/

Genes (1693):
Plin3, Atg5, Nucks1, Lpin1, Vamp4, Rad21, Nol7, Ensa, Mybl2, Bloc1s4, Abcb10, Anxa11, Ahctf1, Rev1, Dnajb1, Golt1b, Rab12, Ptpn22, Tspan3, Dact1, Trit1, Tdrd1, Nxnl1, Sp3, Hmbox1,
Dusp4, Iqgap1, Trim12a, Eif2ak2, Dusp8, Myo1b, Wdr47, Chrnb2, Sde2, Uri1, Ofd1, Hikeshi, Nudt21, Sike1, Dennd5b, Gng2, Actn1, Mrpl50, Prkra, Cdc42se2, Ctr9, Celf1, Nxpe3, Klrd1, Gopc,
Vopp1, Ebf1, Arl15, Haus2, Pou4f1, Galnt13, Ptger4, Snx14, Kif2a, Ppp4r3b, Nipa1, Alpi, Pik3ap1, Snx20, Glud1, Kmt2a, Zranb2, Nt5dc1, Rps6ka3, Klrc2, Uqcrc2, Cyld, Fli1, Atp1b2, Bcl11a,
Vamp2, Frg1, Ovgp1, Gkap1, Insig2, Nmd3, Commd2, Patj, Rab21, Ryk, Asf1a, Pik3cg, Prkca, Gpr160, Spata1, Rbm39, Pik3r1, Zkscan1, Yap1, Suz12, Tirap, Trps1, Sp1, Polr2d, Tmx1,
Tceal8, Slc39a10, Rapgef6, Phf20, Chchd7, Noa1, Arl5a, Osbpl8, Cct3, Rmnd5a, Khdrbs1, Gpr155, Bclaf3, Map3k7cl, Ncbp2, Naa16, Rad23b, Kat6a, Rbm47, Nol11, Asb1, Hdac2, Tnfaip3, Rab2b, Sar1a,
Lyrm7, Btg1, Crebrf, Fxyd7, L3mbtl3, Msl3, Arid4b, Pigx, Nampt, Usp32, Tmem106c, Il1rap, Ppp1cc, Mrpl32, Thbs1, Fam216a, Tubd1, Psma6, N4bp2, Grpel2, Hivep1, Dld, Cdk5rap2, S100a10, Nup54,
Bnip3l, Rab18, Lztfl1, Ddx18, Rlf, Reps1, Raver1, Cbx6, Tgfbr3, Gcc2, Sec24b, Pcm1, Serinc3, Lbh, Gls, Notch1, Dyrk2, Cstf2t, Dynll2, Smc3, Pfkfb2, Rc3h2, Mpzl3, Golph3, Hsf2,
Eif2s1, Bckdhb, Alg11, Wdr26, Ccng1, Nsa2, Arl13b, Eif4a2, Klf9, Tshz3, Sema4d, Sltm, Nedd1, Cpt1b, Rab30, Evi2a, Dock9, Il18r1, Faf1, Hebp2, Ptma, Swap70, Elavl1, Ypel2, Nckap1,
Lnx2, Arid2, Vdac2, Angel2, Ipo7, Elp2, Tktl1, Map3k2, Pds5a, Rnf213, Palld, Dusp12, Macf1, Cds1, Papola, Atxn1, H2ac22, Ptch1, Atmin, Gmfg, Nkrf, Cpt1c, Cnot8, Tmem183a, Magt1,
Mff, Cdc42ep3, Adprm, Rbl1, Asxl2, Jmjd1c, Gprasp3, Fyttd1, Usp14, Pms2, Msto1, Tmem41b, Dmac2l, Ddx3y, Uqcr10, Eif4ebp2, Eci3, Fam107b, Lonrf3, Cdc7, Fbxo33, Slc36a4, Atp6ap2, Anapc16, Rbbp5,
Dpyd, Septin7, Ptk2b, Azin1, Bccip, Cytip, Snapin, Ereg, Isca1, Zfr, Skp1, Tmem158, Ppwd1, Prkcz, Ino80d, Mapk1, Amn1, Tnpo1, Selenoh, Ppp1r12a, Smarce1, Rab37, Samsn1, Kiz, Gclc,
Ssb, Ipcef1, Usp48, Eef2, Ypel5, Ipmk, Hmgcs1, Agpat5, Commd10, Birc2, Vbp1, Rspry1, Eapp, Prpsap2, Mcm8, Smu1, Mettl5, Gatad2b, Kpna3, Adnp2, Ccdc28a, Oxnad1, Slc25a51, Wdr82, Trim6,
Ift74, Polr2b, Mbp, Extl2, Vps26a, Arih2, Setbp1, Arhgap12, Usp38, Dusp2, Gpkow, Rnf144a, Eef1akmt2, Pcgf5, Slc25a36, Cnot7, Psmd6, Stxbp3, Rftn1, Mdm4, Foxj3, Nuak2, Apaf1, Ywhaq, Marchf6,
Taf5l, Klhl2, Brd4, Mfsd11, Hjv, Uap1, Hecw2, Lmbrd1, Brcc3, Ikzf5, Baz1a, Zc3hav1, Ncor2, Fkbp1a, Tesl2, Il7r, Prpf6, Mtrr, Rbl2, Sdr16c5, Ptprk, Srxn1, Rap1a, Hltf, Wtap,
Pcbp2, Med23, Il6st, Pex6, Dap, Rchy1, Hexim1, Elovl4, Cdkn2aip, Eef1e1, Ccdc186, Zc3h8, H2az2, Enpp5, Ccdc47, Prim1, Ankdd1a, Bloc1s5, Klhdc2, Fpr3, Arhgap32, Tmem200a, Coxfa4, Enpp4, Cd164,
Tsnax, Tasor, Sf1, Rasgrp1, Frmd8, Tob1, Ppp6c, Nfkbiz, Rpia, Rnf114, Wipf1, Gpr132, Srgn, Ppp1r2, Ndufab1, Sap18, Mkln1, Srpk1, G0s2, Mib1, Itm2a, Mis12, Zfand1, Foxn2, Epc1,
Ugdh, Hspa2, Rnf149, Krcc1, Dek, Rif1, Nae1, Sfxn1, Ranbp6, Syncrip, Rgs2, Gas1, Prdm1, Pqbp1, Nup160, Tomm20, Birc3, Gne, Sgce, Setd6, Dnaaf2, H2ac23, Nbr1, Slc16a13, Arap2,
Ifrd1, Sp100, Rmi1, Taf15, Abhd18, Naa30, Cdc50a, Rnf145, Abce1, Vhl, Pid1, Rbm25, Casd1, Hnrnpa3, Riox1, Fads2, Map4, Fbxo32, Brwd1, Mettl16, Abi1, Pde3b, Fam76b, Vcan, Rab14,
Rpf1, Zbtb43, Herpud2, Pura, Tank, Themis, Pias1, Dynlt3, Cxcl3, F2r, Fbxo34, Casp8, Ppp4r2, Pde7a, Tcerg1, Gtpbp4, Rnf157, Dnajb14, Phf21a, Gipc1, Nudcd2, Tent4b, Hnrnpa2b1, Asnsd1, Ptbp2,
Eif5a2, Tmem106b, Dact3, Nde1, Ywhag, Il1f10, Fnta, Mbnl1, Lias, Gimap1, Lrig2, Bpgm, Nucb2, Mark2, Eml4, Serp1, Lclat1, Golm2, Akirin1, Tuba4a, Ncoa4, Trappc2b, Orai1, Sephs2, Morf4l1,
Mfhas1, Mgarp, Peli2, Bloc1s6, Ppm1b, Slc38a2, Sesn3, Rbm48, Sp140, Rnf122, Sf3b1, Igip, Hsd17b11, Gpn1, Slc38a1, Camk2g, Psma4, Riok3, Fut8, Pcf11, Nup98, Uso1, Tmem121, Ptp4a1, Paip2,
Rpap3, Pcgf6, Mettl14, Ddx47, Slc25a46, Rbbp4, Gar1, Spic, Prpf18, Zdhhc13, H2ac12, Rbm15, Bicral, Kat6b, Calm2, Etf1, Nck2, Cast, Akap13, Snai1, Ppp1cb, Zranb1, Snrnp48, Eid2, Pcsk5,
Klf2, Slc35a3, Cep83, Ttc19, Snx16, Phf23, Polr2j, Kdm5a, Irf6, Sf3a1, Ubqln2, Mak16, Tgfbr2, Etfrf1, Arhgap25, Lyst, Pik3c2a, Pcmtd1, Sh3yl1, Tnik, Nr3c1, Kyat3, Rock2, Pfkfb3, Lsm12,
Siah3, Slc16a10, Ndfip1, Hdhd2, Dock8, Atad1, Cul5, Ndufb5, Axin2, Chd7, Ppp4r3a, Skap1, Pigh, Pdik1l, Ndufb9, Nck1, Zfx, Dctn4, Pip4k2b, Rab28, Hipk2, Galk2, Nfil3, Gcn1, Cd2ap,
Gk5, Dcun1d1, Tmem45b, Ubr5, Mettl9, Trip12, Idi1-ps1, Mecom, Lef1, Ulbp1, Kbtbd6, Mtss1, Slc33a1, Fkbp3, Rbm22, Fam8a1, Tmem70, Rsl24d1, Cyp20a1, Alcam, Plekha5, Rsu1, Vps50, Armcx2, H2ac19,
Stag2, Smad4, Trim13, Tspan2, Sgpp1, Tspyl1, Snw1, R3hdm1, Mtmr4, Laptm4b, P4ha1, F2rl1, Ahr, Gnpda2, Tapt1, Mocs2, Tubgcp3, Ugcg, Fbxo42, Psmc5, Rock1, Ccdc91, Dhx40, Ivns1abp, Srp72,
Phf14, Sqle, Pgm2l1, Ankrd12, Ccny, Mtmr6, Prps2, Ppbp, Trmt44, Ppp4r4, Taf4, Oga, Myo1d, Slc2a3, Arl14ep, Rab2a, Rev3l, Myh10, Eaf2, Ank3, Rnf216, Neto2, Cyp2u1, Tbl1xr1, Ube2v2,
Pcmtd2, Fance, Rbm33, Uspl1, Arrdc3, Tmed2, Errfi1, Coa5, Rab10, Ulk2, Terf2, Camsap2, Zmynd11, Cdv3, Nr4a2, Cand1, Cwc27, Gadd45a, Amd1, Slk, Ankhd1, Lin52, Apold1, Cfdp1, Bmpr2,
Dr1, Zyg11b, Peli1, Pak2, Tnfsf9, Pan3, Gtf2a1, Tcea3, Sdhaf3, Ppif, Ilf3, Bnip2, Rdh10, Snap23, Rasd1, Ppid, Stim2, Mylip, Ebf3, Rap1b, Chd9, Hcfc2, Btaf1, Fam131a, Primpol,
Tmprss13, Utp23, Cobll1, Ift25, Zdhhc11, Osbpl10, Ctbs, Cd44, Zmym5, Pik3ca, Csnk1a1, Fbxo21, Ptpn12, Msrb3, Spag16, Shmt1, Zzz3, Ltbp2, Mrps28, Abcd3, Uba6, Usp47, Ppp2r5d, Timm17a, Thap1,
Trim27, Elac1, Acvr1, Taf1b, Znhit3, Acap2, Mtpn, Gemin2, Kmt5b, Arl6ip6, Trmt10a, Pten, Cct6a, Nectin3, Tiparp, Fbxl3, Cpd, Ier3ip1, Zbtb21, Adcy3, Slfn5, Cdc14b, Rsbn1l, Bach2, Prkag2,
Scyl2, Synj2, Arid4a, Pabpc4, Exosc6, Abcg1, Stag1, Bahd1, Ccdc120, Fam117b, Serbp1, Tal2, Fdft1, Dennd10, Mcfd2, Morc3, Dnajc28, Pmepa1, Hnrnpll, Tnrc6b, Creb1, Mrps31, Arl6ip5, Rabgef1, Pde4d,
Lmod3, Septin2, Sirt5, Ifnar2, Ints2, Tnfaip8l1, Svil, Mettl18, Marchf3, Fbxo3, Sfrp1, Kir3dl1, Ube2g1, Nbea, Mast1, Nr3c2, Zdhhc5, Phip, Snx4, Trim37, Aftph, Gspt1, H2bc12, Ddx46, Pgrmc2,
Rictor, Ube3c, Arid1a, Mtfmt, Cradd, Fhl1, Lrrc37, Gon7, Phf3, Arhgap21, Map3k9, Npepps, Mims2, Trappc10, Brk1, Uchl5, Vapa, Ago2, Il24, Nap1l1, Bank1, Pdcd10, Ankrd55, Nol9, Ppig,
Taok1, Mrtfb, Acat2, Krt10, Ddx3x, Tmed7, Serinc5, Ccdc126, Lysmd2, Paqr3, Caprin1, Klf12, Mxd1, Vcam1, H2bc21, Nptn, Jpt1, Zfp957, Oxr1, Gpn2, Smarca2, Rnf19a, Dck, Cachd1, Tra2a,
Med13l, Tm4sf1, Exoc5, Uhmk1, Sfmbt2, Pcmt1, Chd1, Micu2, Samhd1, Dyrk1a, Cd82, Coq10b, Nr1d2, Trmt10c, Pigc, Bub3, Zmym2, Cpne3, Cryz, Yme1l1, Atp6v1g1, Rpl34, Oser1, Dclre1a, Prkci,
Kbtbd11, Itm2b, Smim12, Fgf9, Tiprl, Kdm3a, Hif1a, Cpne1, Jakmip3, Tex30, Yes1, Stk17b, Acsl4, Alg5, H2ac4, Nkx3-1, Dock10, Pkn2, Otud6a, Ngly1, Specc1l, Ldhb, Eif1ax, Dtd2, Zfp36,
Topors, Sbds, Actr3, Gna13, Sptan1, S1pr1, Septin11, Tlk1, Hacd2, Hspa4, Cep85l, Kif21a, Zfp36l1, Pdp1, Zmat3, Ubr7, Top1, Helq, Lrch3, Fpr-rs7, Lin54, Adipor2, Fam117a, Ppp2r3c, Chmp2b,
Entpd2, Snip1, Nt5c2, Hivep2, Rai2, Dnajc14, Clec2f, Akap11, Retreg1, Trim52, Spon2, Stk26, Rgs10, Ube4a, Pfdn5, Prkcb, Bag4, Rraga, Papolb, Htatsf1, Strap, Dexi, Spast, Klhl28, Bet1,
Foxp1, Disp1, Shld2, Erbb3, Herc6, Cul3, Hacd4, Tusc2, Smndc1, Mrpl1, Syt3, Sp4, Itpr1, Ints6, Nfe2l2, Ldlr, Sec62, Snrpn, Kras, Sirt1, Amfr, Gorab, Egr1, Wnk1, Ndfip2,
Mfn1, Camsap1, Rtraf, Gpr180, Smg1, Gnai3, Mcmbp, Cd53, Reep5, Aldh5a1, Abraxas1, Marcksl1, Rsbn1, Morc4, Myh9, Kmt2c, Reck, Ube2b, Tox4, Med4, H3c13, Herc1, Nomo1, Hopx, Slc72a1,
Dusp14, Usp9x, Fbxl17, Tent5c, Cggbp1, Nfxl1, Aggf1, Plekhf2, Mageh1, Exosc3, Tmem44, Tle4, Abt1, Mrpl44, Clcn3, Acsl1, Cav3, Stx12, Dazap2, Myadm, Selenof, Pdhx, Rb1cc1, Sub1, Ankrd10,
Dcp2, Tspan5, Capn7, Fam13b, Cxcr5, Mtf2, Elf2, Slc39a6, Msh6, Zdhhc20, Lrba, Apba2, Prss23, Otud4, Bspry, Elovl5, Rps18, F11r, Hdac4, Fbxo7, Iqcn, Lemd3, Dyrk3, Bpnt1, Mrps6,
Lcor, Gpx3, Slc35b3, Trappc8, Uba5, Enoph1, Cxcr4, Mtrex, Snrpd3, Strbp, Map3k8, Smim14, Clasp1, Zdhhc2, Pcbd2, Psip1, Rundc3b, Polr2c, Psmd11, Tbc1d15, Rbm4b, Sox8, Sox4, Acp1, Cd28,
Ptcd2, Slc5a3, Med1, Cep350, Rtca, Add3, Mat2b, Zfp42, H2bc14, Fbxw7, Oxsr1, H2ac20, Pnpt1, Dtx1, Zbtb20, Fbxo8, Elf1, Sap30, Ttc27, Tcp1, Fos, Aasdh, Map3k5, Mef2d, Kctd20,
Wwp1, Prickle1, Msmo1, Tspan9, Rgs1, P2ry10, Foxo3, Traf5, Erh, Rpl14, Srpk2, Camta1, Klhl24, Gnpnat1, Frmd6, Itgb1, Fignl1, Thap12, Arpc5, Snn, Atg14, Mrpl13, Snapc1, G3bp1, Ssr3,
Slc4a8, Scoc, Nmi, Gmcl1, Orc3, Nipbl, Yipf5, Tvp23b, Nsrp1, Grm2, Irf4, Bbs10, Snx1, Stk38l, Mcm7, Ptk2, Niban1, Ankrd17, Mrps10, Hsp90aa1, Cyp1a2, Cebpz, Zxdb, Net1, Ppm1d,
Ranbp3, Ctnnal1, Lypla1, Galr2, Ociad2, Slc9a6, Tcf7, Ppm1a, Brd2, Ube2h, Phtf2, Plekha1, Hhex, Thumpd1, Olig2, Ube2n, Pth2, Usp8, Myo9a, Usp34, Tmem123, Ogt, Depdc7, Lrif1, Abhd17b,
Usp13, Ctso, Cdr2, Arl8b, Ckap2, Phf20l1, Phax, Ift38, Helz, Rassf2, Son, Serpinb9h, Mindy3, Uggt1, Ppa2, Rbm4, Clic5, Ubap2, Recql, Nfatc1, Atp8b2, Map4k5, Hyls1, Rdh11, Nt5e,
Hes6, Psat1, Spty2d1, Dusp1, Immt, Pkia, Hnrnph3, Eef1a2, Usp49, Mrpl42, Thrap3, Crlf3, Fcmr, Pter, Dlat, Optn, Cfap47, Xpo1, Clns1a, Serpine2, Xiap, Sptbn1, Slc17a7, Farsb, Srebf2,
Cspg4, Ube2j1, Tmem245, Ddx49, Slx4ip, Ascc1, Stard3nl, St6gal1, Nek1, Ptges3, Spry1, Itgb4, Fzd3, Utp3, Rcc1, Rapgef1, Usp9y, Poglut1, Ccar2, Hrk, Ppfibp1, Churc1, Prr15l, Marchf7, Myb,
H2ac13, Cited2, Ddx50, Eaf1, Auts2, Txlng, Ccnb1ip1, Magee2, N4bp2l1, Setd3, Ankrd13a, Mthfd2, Ankfy1, Tspan7, Hmgcr, Ints8, Cd69, Malt1, Cox7b, Eid3, Nfia, Cd52, Cerk, Trim38, Cd55,
Alkbh5, Tra2b, Rbbp7, Sacm1l, Slmap, Epg5, R3hcc1l, Coil, Spopl, Map3k7, Pag1, Yeats4, Hsdl2, Slc5a11, Ccm2, Cd47, Sfpq, Rap2c, Tcf12, Hpse, Itch, Trim44, Fastkd5, Oprd1, Vps36,
Sstr3, H2aj, Klhl32, Tmem25, Tmem50a, Sorl1, Actr2, Foxo1, Zhx3, Amot, Rnd1, Prepl, Prmt9, Usp1, Sel1l3, Ist1, Fam217b, Mex3c, Rps6ka5, Ggps1, Kcns1, Bcl10, Ccser2, Cnn2, Gapvd1,
Wac, Mycbp2, Ccdc25, Mycn, Matr3, Tent4a, Armc1, Degs1l, Cmtr2, Tmed10, Dock3, Ccnd2, Nsl1, Bambi, Ints10, Mxra7, Wdr37, Lactb2, Ube2q2, Fam162a, Sh3bgrl2, Pmpcb, Rbx1, Eif1b, Yipf4,
Mbnl2, Mcee, Nyap1, Lrig1, Rab3c, Rdm1, Sap30l, Rnf38, Klrc1, Champ1, Ccnc, Gorasp2, Bnip3, Insig1, Spin1, Pllp, Purb, Arfip1, Usp33, Eid2b, Hpcal4, Atp2c1, Plag1, Vps35, Taf9b,
Pdcd4, Mrpl45, Bmp6, Rbm34, Smad5, Ywhab, Cdc5lrt1, Trnt1, Rpap2, Golga7, Brsk2, Commd8, Atxn3, Slc23a1, Nr2c1, Taf7, Fyn, Ubl3, Rsf1, Pcnp, Nfx1, Vav3, Gp1bb, Tc2n, Mrpl51,
Tatdn1, Synm, Epb41, Ccnt1, H2bc15, Rcn2, Wipf2, Csnk1g3, Vamp7, Rab22a, Msn, Fndc3a, Sbk1, Satb2, Nop58, Tpp2, Pole3, Rassf5, Polr2m, Mpzl2, Tube1, Hk1, Pip4p2, Socs3, Zc3h14,
G3bp2, Zbtb16, Scyl3, Kdelr3, Rhoa, Smagp, Impa1, Eif2ak4, Calm3, Hs2st1, Nars2, Ttpal, Mob1b, Rnf138rt1, Leprotl1, Polr1f, Gramd1c, Il19, Rab33b, Stmn1, Tnfrsf10b, Zswim1, Tsc22d2, Huwe1, Tspan15,
Vezf1, Cep135, Uimc1, Poc1b, Rpl37rt, Pnpla8, Dtnbp1, Denr, Cdca7l, Fbln5, Arfgef1, Vnn1, Rybp, Kcmf1, Rgmb, Arl6ip1, Serinc1, Egr2, Arl6ip4, Spin4, Per2, Rnaseh1, Lsm1, Rps6kb1, Cd46,
Flnb, Adgrg6, Eif3a, Ddx6, Cib2, Pds5b, Nrcam, H2bc6, Rab11fip1, Fez1, Heca, Radx, Jak1, Psmg1, Atf1, Rab3gap1, Maml2, Hnrnph1, Pphln1, Hsd17b7, Tead3, Lrrc1, Suclg2, Tuft1, Iqcc,
Kif12, Wnt2b, Mamld1, Chsy1, Cdc37l1, Ncoa3, C2cd5, Gmnn, Sytl2, Tm9sf2, Cdc14a, Rrn3, Cxxc4, Smap2, Prkd3, Snrk, Shisa2, Cr2, Mrfap1, Dennd6a, Chgb, Slc25a20, Irgq, Ptges, Ctnnb1,
Jazf1, Picalm, Lrg1, Ado, Arih1, Vcf1, Birc6, Hey1, Nab1, Prrc1, Rnf170, Map1lc3b, Anapc13, Tbpl1, Cmpk1, Pde5a, Stap1, Nmt2, Casp8ap2, Perp, Csde1, Tspan31, Pcyox1, Ptgs2, Tmem167b,
Sumo3, Zbtb44, Ccdc190, Erap1, Upf2, Cxadr, Gca, Mcub, Ube2d3, Cirsr, Plcl1, Hnrnpu, Gpr65, Tsen15, Kdm3b, Daam1, Galnt1, Satb1, Riox2, Tmem154, Sgk3, Pip4k2a, Vasp, Slc7a1, Runx1,
Gabpa, Bmyc, Cd320, Rab5a, Wdsub1, Gdi2, Chst2, Arid5b, Cnih4, Glod4, Mtdh, Zcchc7, Rpl27a, Cnn3, Vma21, Lcn12, Cdc50b, Cyp1a1, Zmym4, Ppp2ca, Rpa2, Txndc9, Gtpbp8, Zcchc12, Ibtk,
Gprin3, Hpd, Nin, Ccp110, Tsc22d3, Vcp, Ccni, Ets1, Slain1, Rora, Kbtbd7, Cnst, Ppp3ca, Tcfl5, Fam241a, Srsf6, Elmo2, Ppp2r5e, Gin1, Proser2, Igsf9b, Actr6, Jmy, Lysmd1, Atp1a1,
Ccdc71, Cyb5r4, Cept1, Synj1, Nrxn2, Kansl1l, Spink2, Atrx, Pim1, Pcna, Prdm8, Epm2a, Ppp2r5c, Ppp3r1, Plekhh3, Cdk2ap1rt, Trim23, Ap4e1, Minpp1, Bmi1, Yrdc, Scaf8, C1galt1, Azi2, Crbn,
Asb3, Irak2, Sod2, Rims4, Prune1, Pgbd1, Agtpbp1, Dpm1, Adnp, Cxcl5, Thap2, Ncmap, Nufip2, Ggnbp2, Ddit4, F5, Ammecr1l, Aldh9a1
